MGS1061 Murine C2C12 myotube 6d diff BMP2 induction osteogenic diff v WT GSE51883
Mus musculus, Enrichr library SysMyo Muscle Gene Sets

Study: GSE51883
Set type: genes differentially expressed in disease samples or models against controls
Resource: http://sys-myo.rhcloud.com/

Up-regulated or higher (99):
Abcc4 Adamtsl3 Aldh1l2 Angptl2 Aqp1 Aspn Avil BB557941 Boc Ca6 Ccn2 Cdr2l Cdsn Chst1 Creb3l1 Csf1 Cxcl1 Dcn Ddit3 Dennd4a Dlx2 Dynap Ebf1 Ecm1 Emb
Emilin2 Enpep Ephx1 Fgf7 Fmod Fxyd5 Gdf15 Gja1 Gsta2 Gsta4 Hey1 Il1rn Inhba Kazald1 Kctd15 Klk4 Lgr4 Lgr6 Lin7a Lonp1 Lpl Lurap1l Lxn Ly6a Mcub
Mtm1 Myf5 Myc Nupr1 Omd Optn Id3 P2rx3 Panx3 Pcolce2 Pla2g4a Plaur Plpp3 Ppp1r15a Prelp Prg4 Prrx2 Ptgs1 Ptgs2 Ptprm Ptx3 Pvt1 Rap1b Rasl11a Rassf5
Rbpj Rspo2 Scara3 Scpep1 Serpinb2 Serpine2 Serpinf1 Sfrp2 Slpi Smad6 Snai2 Snhg12 Snhg6 Snhg8 Snx18 Sptssa Stmn2 Me1 Timp3 Tmeff1 Tmem45a Tnc Unc5b Wif1
